CPC006 SKM1 6H-akt inhibitor x-24.0
Homo sapiens, Enrichr library LINCS L1000 Chem Pert

Set type: genes differentially expressed after treatment with a drug or compound
Resource: https://clue.io/

Up-regulated or higher (50):
DSG2, COPZ2, ITGB3, CDK6, AGPAT2, HAVCR1, IFT122, PHKA1, PGM1, AP1S2, CACNG4, ABR, KCNJ1, USP22, PTMA, HEY1, ALDH4A1, MPZL1, ICAM2, IDUA, SIGLEC8, NOS2, PLK1, HSPA1L, FGFR4,
AP1S1, ITGA2, AAK1, ALOX5AP, CAST, BRCA2, BATF, FOXI1, NPLOC4, AAGAB, TJP1, CEP104, PCGF3, CACNG5, MYDGF, IGF2BP2, ACAA2, ADK, PLEKHH3, SPICE1, ANP32E, DTNA, MISP, IFNGR1, DICER1

Down-regulated or lower (100):
ABCC6 ABCC8 ABHD5 ACKR4 ACOT9 ADAMTS8 ADAP1 ADCK2 AFM AGL ALDH3A2 ALDH3B1 ANXA11 AOAH AOX1 APBA1 APC2 APRT ARHGAP35 ARHGEF6 ARID4B ASB4 ASPH ASPN ATP6V0C
BCAR3 BCAT1 BCL2 BCL7A BCR BECN1 BRD3OS C2CD2 C6orf62 CACNB2 CBFA2T2 CCDC81 CD164 CDADC1 CDH6 CDK16 CEBPE CEP68 CLCNKB CLDN7 CLU COL8A1 CRB1 CREBBP DCUN1D4
DENND3 DHRS2 DNAL4 DPYSL4 DSCR4 EIF3G ENSA EPHA3 ESR1 ETS2 FAM114A2 FLNA FLT1 FOXG1 GAPDH GAPVD1 GAR1 GREM2 GYS1 HTATSF1 HUNK HUS1 IFNA2 IL18RAP INF2
ITCH ITSN2 LDLRAP1 MIA2 MICALL1 MTERF3 MVB12B NOP14-AS1 NPM1 NR0B1 NR0B2 NRG1 P2RY13 PPEF1 PPP2R3C PRRC2C PTK2B RAB11B SHTN1 TIMM9 TMEM267 UBE3C ZNF821 ZNF83 ZNF862
